Set: FGFR1.FLT1.KDR LJP002 SKBR3 24H:BRD-A21584801-001-01-4:10
Species: Homo sapiens
Database: KEA3, L1000FWD kinase drug targets library
Content: genes that change under drugs that target the kinase (L1000)

Genes (419):
ACTA1, TPSAB1, CYTL1, CLTC, FASTKD5, FOXG1, ZBTB20, APLP2, PROM1, OXTR, DKK3, CFI, PRRX1, GATM, IDS, ENO2, S100A12, PDZD2, SF1, TEX10, S100A10, HSPD1, MT1M, PIK3R1, LPL,
JADE1, GSTT1, GOLM1, NRIP3, SERPINB2, TFAP2A, ITGBL1, ACE2, UNG, COPG2IT1, UBE3B, NECTIN3, VWA5A, LAT2, MEG3, FABP1, SEL1L3, LOX, FCER1A, ALCAM, TECR, CCDC86, CD1D, CFB, ASPM,
BAG1, SULT1A1, STC2, PKN1, CCR2, SEPTIN9, NPIPB3, COL1A1, ABHD2, HSPA1A, ANXA2, VIPR1, UBA6, LGR5, GPR88, STAB1, IVNS1ABP, IFI44L, CSTF2T, VSIG4, MFHAS1, TBL1XR1, OXCT1, CIDEB, HSPE1,
AQP3, TAP1, PEG3, MARCKS, AKAP8L, DCHS1, CCN2, RAD51AP1, LGALS1, CAB39, PIP, TPSB2, SERPINE1, FBP1, AHNAK2, GPX3, NEB, RRM2, LRIF1, ADGRG6, PTPRZ1, NUMA1, CBFB, RGS2, FRY,
SON, CLU, PSAT1, PIR, PRG2, ELAVL4, PITX1, PRDM2, LAPTM4B, QDPR, ABCD3, CA12, TGFB2, MXRA5, PPP4C, CD36, HAT1, ILF3, VWF, MRPS7, TAF10, PRNP, LCN2, GNA11, AMPD3,
SLC6A8, IDO1, ZNF652, BBX, H3-3B, WNT4, DPYSL2, GALNT2, TNNT1, IL1R1, STX1A, AKAP7, NUP85, TRIM2, IFITM1, ZMYND8, CSRP1, BLTP2, ZNF217, LONP2, FGR, PTP4A2, AP2A2, MAN1A1, GLIPR1,
ANKRD10, DEFA4, HSPA8, GDF15, COL14A1, TIMP1, NIPSNAP2, GLO1, TSPAN13, AP2B1, RDX, ASPA, ZFC3H1, SLC35D1, SLCO2B1, ADAMTS5, TACC1, CTSG, ACACB, MME, GPC3, EGFL6, LAMC1, CDH1, NKX3-1,
CD163, LPXN, MZB1, ZNF91, MBP, EIF4G1, MSX1, IDH3B, TBC1D9B, MICAL2, KLHL41, GZMB, ACTB, CD83, MGLL, MOCOS, USP3, PRSS8, FLRT2, PRKACB, BGN, PSPH, LEF1, LTBP3, TCFL5,
RHOB, NOTCH2, TMEM47, GREM1, TAGLN2, HMGCS2, PRKAR2B, COG7, SPTAN1, DIPK1A, PRKAR1A, CHN1, MEF2A, ANOS1, SUMO2, KLF10, FGFR1, P2RY14, SNCA, FAM117A, HLA-DOB, RAB31, SECISBP2L, CDH19, RETN,
HPCAL1, SRI, JPT1, RAP1GAP2, G0S2, SERPINF1, ATP5PD, SQLE, XYLT1, MT1F, MID1, STAT1, HMGCS1, DLX2, HSPA6, GPRC5C, FADS2, CEACAM6, PTN, SPART, CDA, SYNGR1, SCD5, C1S, CDK2AP1,
MYBPC1, PAICS, MT3, GPM6A, SPINK1, C1QB, TUSC3, CEMIP, CYTIP, KIF20A, CLIC3, CXCL12, ZDHHC6, GLG1, TLN1, XAF1, KCNJ15, PTGIS, TFF1, ABCG1, PSMB4, SVIL, ICAM1, SEC22B, ELANE,
PANK2, PKP1, TYMS, TOR1A, C1QA, LYZ, C3, PODXL, INPP5F, ATP10D, SF3A2, NARF, RASGRP1, SGPP1, TRAK1, CYBA, ASXL2, LMO2, SLC16A3, MED13, CHAC1, EFHD1, IKZF1, JAK1, SPAG9,
PDCD6, HELZ, MARCKSL1, HIVEP2, RAB20, TMSB15A, TMEM158, WFDC1, ADM, ADD3, PSCA, TGFB1, TYRP1, MUC5B, HSPB8, PDGFRA, PAX5, DEAF1, MVP, IQGAP1, P4HTM, TES, PTX3, RFC5, SLITRK5,
GAL, CTBP2, REG3A, MLLT11, CRISP3, RRS1, GC, TFPI2, PIGN, COL9A3, MED13L, CITED2, TMX4, TNNC2, SERINC3, MRPL58, CASP7, RNF167, IL1R2, NT5E, CCN3, RHOBTB1, ATP2A3, OSMR, PKIA,
SPARC, ARHGDIA, ROBO1, EPN2, UGCG, MT1X, TTN, PURA, SLC35A3, ADAM9, OLFM1, SERPINE2, STMN2, CXCL14, SLC19A2, AKAP13, PJA1, IGFBP2, SORBS3, RNF128, CA4, MAPKAPK5, CEP57, DBI, PPM1B,
LCP2, ARID5B, ALB, COL5A2, ARPC1B, TMEM123, NQO1, TPM4, ZNF281, ALDH1A1, THBS2, SLC5A3, VAMP2, SLC26A3, COL6A1, ALDOB, IQGAP2, PCLAF, TBC1D31, MYH10, CXCL9, RRAS2, NOX4, MEF2C, SUCLG2,
CKS2, SLC1A3, FBXO11, TXNIP, UGDH, TSPAN7, ENPEP, AZU1, DCUN1D4, HCAR3, ACOX1, HS3ST1, ANXA3, CNPY3, GOLGA8H, APOM, RRAGC, FLRT3, GRK2
